# A549 PJ34 1ΜM 24H

Organism: Homo sapiens
Source: Enrichr library Sciplex Drug Perturbation Signatures 2025
Set type: genes differentially expressed after treatment with a drug or compound
Resource: https://jaspar.elixir.no/

Up-regulated or higher (499):
ABCC1, ABCF1, ABCG2, ABHD2, ACACA, ACTN4, ADAM9, ADAR, ADGRG6, ADNP, AIFM2, AKAP13, AKIRIN1, AKR1B1, AKR1B10, AKR1C1, AKR1C2, AKR1C3, ALDH1A1, ALDH3A1, ALG1, ANAPC11, ANKRD12, ANLN, ANXA1,
ANXA2, ANXA5, AOPEP, AP2M1, AP2S1, APLP2, ARF1, ARGLU1, ARHGAP18, ARHGAP35, ARID1B, ARID4A, ARPP19, ASAP1, ASCC1, ASPM, ASXL2, ATP1B1, ATP1B3, ATP2B1, ATP5F1A, ATP5F1B, ATP5F1E, ATP5MC2, ATP6V1A,
ATP8B1, AVEN, BAG3, BAZ1A, BAZ2A, BCL2L1, BCOR, BMS1, BNIP3L, BRCA1, BRD2, BRD4, BRI3BP, CADPS2, CALM1, CALM2, CALU, CAMLG, CANX, CARMIL1, CCNI, CCNT1, CD44, CD81, CEACAM19,
CEACAM6, CENPB, CENPT, CEP120, CEP170, CEP350, CERS2, CGGBP1, CHD1, CHMP2A, CLASP2, CLDN2, CLPTM1L, CLTA, CLTC, CLU, CMC1, CNBP, CNTNAP3, COL5A2, COLGALT1, COMMD1, COMT, COX4I1, COX5B,
COX8A, CPSF2, CPSF6, CRK, CRYBG3, CST3, CTBP2, CTSD, CWF19L2, CYP2S1, DARS1, DCAF7, DCAKD, DCBLD2, DDX24, DDX56, DENND1A, DHCR7, DIAPH1, DMWD, DNAAF5, DNAJC2, DNASE2, DNMBP, DNMT1,
DRG2, DST, DSTN, DYNC2H1, DYNC2I1, DYNLL1, EBF1, ECH1, ECHDC2, EDRF1, EEIG1, EGFR, EGLN1, EHMT1, EMC3, EMP2, ENO1, ENTPD4, EP400, EPB41L4A, EPC1, EPDR1, EPHX1, ERC2, EREG,
ERGIC2, ERRFI1, ETF1, EVI5, EVPL, EXOC4, EXT1, FAM13B, FANCC, FANCM, FARSA, FBL, FCF1, FCHSD2, FEZ2, FGG, FKBP3, FMN1, FMNL2, FTH1, FTL, GALNT15, GAPDH, GATAD1, GATAD2B,
GCLM, GDAP2, GDE1, GGCX, GINS1, GLIS3, GOLGA1, GOLGA3, GOSR1, GPC1, GPR135, GPRC5A, GRAMD1B, GSTP1, GTF3C4, GXYLT1, H1-10, H2AZ2, H3-3B, HACD3, HADHA, HARS1, HAT1, HECTD1, HERC4,
HIF1A, HIP1, HLA-E, HNRNPC, HOMER2, HPGD, HSP90AA1, HSP90AB1, IER5L, IFNGR1, IGFBP4, IL13RA1, INVS, IPO9, ITGB5, JADE3, KANK1, KDELR1, KDM5A, KIAA1671, KIF14, KPNA1, KPNA6, KPNB1, KRCC1,
KRT18, KRT8, KRTAP11-1, KYAT1, L3HYPDH, LDHB, LDLR, LDLRAD3, LEPROTL1, LHFPL2, LMNA, LOC102724023, LRRC28, LY6E, MAGT1, MAML2, MAML3, MAP1B, MAP3K14, MAP3K5, MAP7, MASTL, MAVS, MBNL1, MCM7,
MECP2, MED27, MEGF9, METTL15, MFHAS1, MGST1, MIDN, MLH3, MORC4, MRPL41, MRPS18B, MRPS34, MRTFB, MSI2, MUSK, MYDGF, MYEF2, MYH9, MYL6, MYO5C, NAA25, NBEA, NCEH1, NCKAP1, NDRG3,
NDUFS6, NEB, NEO1, NFIA, NFIB, NFX1, NIPA1, NME4, NOB1, NOL10, NOP58, NPM1, NQO1, NRCAM, NSA2, NT5C2, NT5C3A, NUCKS1, NUMA1, NUP210, NUP62, NUP88, NXPE3, OPA3, ORC5,
OSBPL10, OSBPL3, PACSIN2, PAICS, PARK7, PCDH9, PCGF6, PDSS2, PELP1, PER2, PERP, PES1, PFN1, PHAX, PHF3, PHGDH, PIGK, PIP4K2C, PKM, PKN1, PNN, PNPT1, POLA2, POLE, POLR1A,
POLR1B, POLR2A, POLR2C, POLR2L, POTEF, PPP1R12A, PPP4R3B, PRC1, PRDX1, PRKAA1, PRKD3, PRKDC, PRNP, PRPF40A, PRRC2B, PRRC2C, PSMB5, PSMB6, PSMD1, PSMD4, PTGES2, PTMS, PTOV1, RAB14, RAB35,
RABEP1, RABGAP1, RABGAP1L, RAD21, RANBP2, RAP1GAP, RARS1, RBBP8, RBFOX2, RBL1, RBM15, RBMX, RECQL, RHBDD3, RHOF, RILPL2, RNF13, RNF157, RNF168, RNF181, ROCK2, RPL13A, RPL30, RPL31, RPL37,
RPL38, RPL7A, RPRD1A, RPS15A, RPS23, RPS27, RSL1D1, RTN3, RTN4, RUNDC1, S100A10, S100A4, S100A6, SAMD12, SCD, SCFD2, SEMA3C, SENP5, SENP6, SEPTIN9, SETX, SFPQ, SH3BGRL, SHKBP1, SHQ1,
SLC12A2, SLC22A23, SLC38A1, SLC38A10, SLC40A1, SLC6A6, SLC7A1, SLC7A11, SLC7A5, SLC9A1, SMAD3, SNF8, SNX24, SNX5, SPATA17, SPTBN1, SRC, SREBF2, SS18, SSBP4, SSH1, SSR2, STAM2, STIP1, STOX2,
STT3B, STXBP4, SYNE2, SYNGR2, SYNRG, SYT1, TACC2, TASP1, TBK1, TCTN3, TENT2, TEX9, TFG, TGFB1, TGIF1, THSD4, THSD7A, TK1, TKT, TMBIM6, TMEM164, TMEM245, TMSB10, TNFAIP8, TNPO1,
TNRC6B, TOB1, TOR1AIP2, TPD52L1, TRAM1, TRAPPC10, TRIM37, TRIM9, TSC22D1, TTC17, TTLL10, TUBB, TXN2, UBB, UBE2E1, UBE2G1, UBE2G2, UBE2H, UBE2V2, UBE4B, UBL4A, UBN1, UBR4, UGDH, UQCRC1,
UQCRC2, URB1, USF2, USP22, USP32, USP7, VCL, VKORC1L1, VMP1, VPS13C, VRK3, WNK1, WWP1, WWP2, WWTR1, XPO4, YWHAB, ZCCHC7, ZDHHC20, ZDHHC5, ZEB1, ZFHX3, ZNF618, ZZZ3

Down-regulated or lower (500):
PCCA, TPD52, LGALS12, RPS3, PTGR1, USP34, GPRIN3, KIFC3, RAI14, TGFBR1, HDAC9, RBM6, DHDDS, NDFIP1, SLC23A1, NACA, TASOR2, GPATCH2, HNRNPU, IMMP2L, GRB10, FNDC3A, MUC5B, NPAS2, BRAF,
AVL9, FHIT, SCLT1, TPM1, TFPI, ANKRD10, ATP13A1, PTPRA, ANK3, LRP10, FGD6, MTUS1, CNTN1, ITGB4, MYO1D, AFF1, CDK19, SUCLG2, TRAP1, HSPG2, MAPK14, PRKCSH, ROCK1, ALDH3B1, CREB1,
PARN, ARMH3, GDI2, RIOK3, WDFY3, LARGE1, MBD4, SEMA4B, FUS, PAFAH1B1, RBM41, TUBA1B, PROSER3, ABI2, ARID2, ABL2, PHLPP1, ST6GAL2, TEAD1, PICALM, GPCPD1, RAB7A, NSRP1, PDE7B, SOCS5,
MPG, FBXO17, PDE7A, ZNHIT6, TBC1D8, KIF16B, NUMB, DTNB, SRBD1, ZFP64, CUL1, MAP3K11, BRIP1, NRG1, RAP1B, GALNT14, COA1, AAGAB, CYRIB, DOCK10, ARFGAP3, PTAR1, FLNB, NHSL1, SEC62,
SMG1, ANKRD11, RUSC2, PGRMC2, SLA2, EPHA2, PRKAR2A, SYNGAP1, PAN3, PPP4R3A, TBL1X, JARID2, ATRN, TRIO, AQR, DHRS3, LIMS1, FBXL17, ZBTB20, SLC25A43, PGRMC1, FOXP1, PSD3, ITGA3, LSM14A,
CAPNS1, GSR, CEP112, KIAA0232, GRAMD1A, RPL8, HDAC8, LONP2, LTBP1, ARHGAP26, ATE1, TTC6, KIF13A, RPLP1, BICC1, LRPAP1, AP1G1, MDM2, CLIP1, STAT3, NEDD9, EVA1C, VPS8, SPTLC2, NFAT5,
SDCCAG8, WDR44, ELP3, SVIL, SRSF4, CMIP, CSGALNACT1, NFATC2IP, OGA, AGFG1, FKBP10, ABHD3, RRAS2, ERC1, NEDD4, SMURF2, PSMD11, MYCBP2, LLGL2, VPS53, RNF149, LAMB1, RACK1, TAOK3, KATNIP,
RASAL2, MED13, SMYD3, GOLPH3L, TNKS2, SERINC5, VEZT, SLC4A7, PPFIBP1, PKP4, FAM13A, NSMCE2, PTPRF, VPS13B, MIS18BP1, UHRF2, TJP1, PRPF8, BABAM2, APP, BBX, IBTK, RPS19, PTPRM, CAMK2D,
USP36, CPNE8, EPRS1, RHPN2, SPAG9, TRPM7, LARP1, PDE10A, LRRC23, TRAF3, C1RL, IGSF1, COG5, MAP4, TBC1D5, KAT6B, MEIS3, LIMCH1, PLEKHA6, NUFIP2, CDC42BPA, RPL29, KCMF1, KDM2A, EIF4G3,
SLC25A17, ERBIN, ANKRD33B, ATXN1, PAPPA, DYRK1A, PUM2, UBAP1, CSNK2A2, STRN3, TERF2, GPC6, TGFBI, RRBP1, ESYT2, ACER3, CERS6, CTNND1, FAM91A1, RAB2A, CACNA1D, CALCOCO2, PLA2G4A, SMARCC1, RBM47,
SRGAP1, PTPN12, ZFAND6, LPGAT1, RNF115, TTC28, FRMD3, EXOC6, ACTR2, COL4A3, ANXA4, BICD1, TNS3, RARRES1, XIAP, PTPN11, ARHGAP12, PCNX4, PPP2R2A, TLK1, GALNT10, PIK3CA, SBF2, TRPC4AP, PCBP2,
PPP2R3C, PDE8A, MLXIP, DAD1, PLCB1, MICU2, OSBPL9, RNF213, DOCK5, RHOBTB1, VEZF1, DENND4C, SLC38A9, PARVA, COPB1, ROBO1, ZNF609, SOS1, DNAJC7, TMEM168, KMT2E, GARRE1, NRP1, TAF15, SF3B1,
EHBP1, STIM2, SLC39A11, R3HDM2, GPATCH8, CCNF, FTO, SLC30A5, TNFRSF10B, GMDS, MZF1, NSD2, CREBBP, ARHGAP5, RAB10, SETD2, RBPMS, AK1, UBE2N, TBC1D14, PIAS1, IMMT, GOLGA4, MYO19, CFLAR,
LRMDA, SH3RF1, LIN28B, CENPF, TBCK, BMPR1B, SUMF1, UBE2I, IQGAP1, FAF2, PDE4D, SEC13, ABCC3, BTBD9, BCAT2, ITFG1, CNTNAP3B, RNASE12, DOCK4, DYNC1LI2, NHS, TLK2, SCMH1, SCN9A, ALG8,
PCDHB16, RPL19, KSR1, FAM168B, NLN, LPP, ZMYM4, CDC123, AXL, PTBP3, MAP3K21, GRB2, MELTF, THRB, RNF217, FILIP1, IQGAP2, R3HDM1, SPATA6L, TP63, SUMO1, RNF19A, ABCC2, RAD51B, FARS2,
EEF2, RALGAPA1, PTPRJ, BCAS3, UBASH3B, ABCC4, RAB1A, CPT1A, MIA2, UBAP2, BAIAP2L1, PRPF3, RPRD2, SQSTM1, CDC42SE2, BIRC6, PARD3, PBX1, LASP1, UBE2K, EPC2, TMOD3, RREB1, PTP4A1, ECPAS,
DGLUCY, CDC42BPB, GLG1, NFATC3, COPA, ARHGEF28, ASXL1, GPBP1, BPNT2, HSP90B1, LPAR1, KMT5B, EFNA5, SCFD1, DCP1A, TBL1XR1, PTK2, MYO1E, QSER1, RPS29, ZFAND3, ARIH1, CUX1, CCDC88A, CDK13,
USP8, RAD9A, ILKAP, BRWD1, PEAK1, PLEKHA5, POC1B, SLC38A2, PIBF1, ARID4B, IGF2BP2, AGAP1, RERE, SLMAP, AMBRA1, GLB1, CPPED1, KYNU, SKA2, EML4, TCF12, CSNK1A1, FRMD5, TMCC1, DLGAP4,
SHANK2, ARMC9, RALGAPB, B4GALT4, MAGED1, FBXW11, RBFOX3, VTI1A, NIPSNAP1, GNG12, WAC, ZNF644, BMPR1A, C2CD5, PCNX2, TCF7L2, PRKCA, METTL16, KIF13B, SLC35F3, DAPK1, BPTF, FNBP4, MIPOL1, SLC25A21,
GULP1, CUEDC1, MVB12B, ATP6V0A1, SEC24B, AGO3, PPP6R3, PM20D1, RBMS1, YWHAQ, AKT3, HEATR1, TMEM156, ESRRA, VPS35, PRKD1, ANKFY1, KCNT2, RNASE3, CCDC57, SEC11A, CYBC1, ABTB2, MAP4K4, MAPKAP1
